CPC005 A375 6H-linoleic acid-10.0
Homo sapiens, Enrichr library LINCS L1000 Chem Pert

Set type: genes differentially expressed after treatment with a drug or compound
Resource: https://clue.io/

Up-regulated or higher (43):
ACO2, ADSL, ANGPT2, AOX1, AQP1, ASF1B, ATP2A3, ATXN10, BEND5, CACTIN, CALM1, CARD10, CERS4, CHAC1, CNTFR, COPZ1, CRYGB, CRYGC, CXCR4, DEFB1, DR1, EEF1D, GAPVD1, HBS1L, HLA-DMA,
HNRNPD, KLHL9, KNL1, KRAS, LHCGR, MTCL1, NHLRC2, NPM1, NRG1, POU5F1P4, PRKCI, RADX, REEP4, RNPS1, SNHG20, SYNRG, TNFRSF4, WASHC4

Down-regulated or lower (27):
ATG3 DCTN5 B3GALT2 ZZEF1 ADGRB1 KIF5C DLEC1 ZSCAN18 ZSWIM1 ZSCAN12 ZSCAN5A ARID4A ZSCAN2 ADRB3 CD47 BAHD1 CD44 SLC27A3 ZYX ATXN2L NOP14-AS1 ITGB5 ABCB6 PMS2P3 ANKRD36BP2
ZSCAN16 TMEM63A
